Compound: chlorambucil
Species: Homo sapiens
Database: DSigDB
Evidence: expression signature from Connectivity Map microarrays

Down in PC3 cells (1):
LINC00273
